1-Naphthyl Isothiocyanate-60 mg/kg in Corn Oil-Rat-Bone marrow-3d
Rattus norvegicus, Enrichr library DrugMatrix

Set type: genes differentially expressed in rat or human cells and tissues after a compound
Resource: https://ntp.niehs.nih.gov/drugmatrix/

Up-regulated or higher (306):
Acaa2, Acadvl, Acsl4, Acta1, Adam15, Add3, Adgre5, Aif1, Akr1a1, Alas2, Alox5ap, Amfr, Anapc11, Anapc15, Anpep, Ap1s2, Apoa1, ARD1, Arhgdib, Arhgef3, Arpc1a, Arrdc1, Atp13a1, Atp2b1, Atp6ap2,
Atp6v0b, Atp6v1a, Bach1, Baz1b, Bloc1s2, Bpgm, Bri3, Brms1, Btf3, Btg2, C1qa, Capg, Ccl5, Ccl6, Ccni, Cd14, Cd302, Cd40, Cd53, Cd74, Cdc42, Ceacam1, Cebpd, Churc1, Clec4a3,
Cln6, Cndp1, Cnn2, Cnppd1, Col10a1, Col9a2, Copz1, Coro1b, Cotl1, Cox7a2l, Coxfa4l3, Cpne3, Cpt1a, Creg1, Cstb, Ctdsp1, Ctsf, Ctss, Cyb5a, Cybc1, Ddx27, Degs1, Dennd5a, Dhrs1, Diaph1,
Eef1b2, Ehd1, Eif3g, Eif3h, Emc6, Erp29, Ezr, Farsb, Fbxo9, Fcf1, Fcgr3a, Fcmr, Fcnb, Flna, Fmnl1, Fos, G0s2, G6pd, Gadd45a, Gapvd1, Gda, Ggh, Git2, Glmp, Glod5,
Glul, Gmfg, Gnb1, Gpsm3, Grk2, Grn, Gstp1, H1f0, Hbs1l, Hcfc1r1, Hdgfl2, Hip1r, HIST1H4B, Hmox1, Hopx, Hspa8, Iah1, Icam2, Id1, Id2, Ier2, Ifngr1, Il16, Il1b, Itgb2,
Itm2c, Jun, Kansl2, Klf6, Lamp1, Lamtor1, Lamtor2, Lamtor4, Laptm5, Lck, Lcn2, Lgals3, Lilrb4, Limd2, LOC100910973, LOC120101643, LOC685020, Lrg1, Lrp1, Lsm14a, Lsp1, Ly86, Lyl1, Lyz2, Macir,
Maf1, Mag, Map4k2, Mat2b, Med10, Med25, Metrnl, Mgat3, Mgst1, Mmp9, Mpnd, Mpp1, Mrfap1, Mrpl10, Msrb1, Myadm, Myo1g, Naaa, Nap1l4, Ndufb11, Ndufb8, Ndufs7, Nlgn2, Nop53, Notch1,
Notch2, Npc2, Nsa2, Orai1, Ostf1, Papss1, Park7, Pecr, Per1, Pfdn1, Pgghg, Pglyrp1, Phospho1, Pik3cd, Pitpnm1, Plac8, Plbd1, Pnpla2, Polr1h, Polr2c, Popdc2, Ppp1ca, Ppp1r18, Ppp3r1, Prex1,
Prkd3, Prph, Prr13, Psma1, Psmb10, Psmb7, Psmc1, Psmd13, Psme1, Psme2, Ptgds, Ptp4a3, Ptpa, Ptpn18, Ptpn6, Pts, Puf60, Pycard, Rab29, Rab4b, Rapsn, Rasa3, Rassf5, Rbm22, Rbm3,
Rcor1, RGD1561181, Rgs2, Rhog, Rnaset2, Rnf10, Rnf130, Rpl12, Rpl21, Rpl32, Rpl35a, Rpl39, Rpl6, Rps20, Rps3a, Rps5, Rps6, RT1-Da, RT1-DMa, RT1-DMb, Rtl8a, S100a4, S100a9, Sdf4, Sdhb,
Sema6b, Septin1, Septin9, Serp1, Sert1, Sft2d1, Shisa5, Slc16a3, Slpi, Smap2, Snw1, Snx2, Snx3, Snx5, Spc24, Sqor, Srd5a3, Srrm2, Srsf5, Stat3, Stk10, Stmp1, Sumo3, Syk, Tbca,
Tle5, Tmcc2, Tmem134, Tmem147, Tmem256, Tmem50a, Tmpo, Tnip1, Tomm22, Tor1aip1, Tpt1, Trappc1, Triobp, Tsc22d3, Ttn, Tuba1b, Txn1, Txnip, Tyrobp, Ube2f, Ube2z, Unc93b1, Usf2, Usp3, Vim,
Vps36, Vsir, Wipf1, Zfp36, Zfp36l2, Znrf1

Down-regulated or lower (294):
Scn4a, Psma5, Cdc25b, Spon2, Atp1b3, Pcolce, Ctsd, Cox5a, Mcm4, Trak2, Calm2, Nedd4l, Tubb4b, Ncoa3, Tfam, Mkrn1, Nme6, Cyp2c22, Igfbp5, Raly, Mpst, Pld2, Cish, Hspe1, Dohh,
Dapk1, Dusp7, Rps11, Slc38a2, Atp5f1d, Hnrnpk, Hnrnpm, Deaf1, B3GNT1, Fbxw5, Atosb, Usp21, Thpol1, Sf3b3, Myh9, Pabir1, Tpm4, Bsdc1, Prf1, Acp5, Incenp, Cfl1, Clybl, Snrpb, Tpm2,
Ldha, Ybx3, Pgam1, Minpp1, Tln1, Tmem14c, Sub1, Fech, Bcas2, Rbm8a, Hmbs, Ebf1, Serpini2, Hal, Macroh2a1, Kmt5a, Rpl23, C1qbp, Fth1, Cib1, Ywhah, Cd37, Slc6a18, Ppp1cc, Top1,
Abtb2, Jkamp, Atp5mf, Ca2, Dstn, Rb1, Dot1l, Cmtm7, Prim1, Cmpk2, Ddx1, Nfe2, Cenpt, Cxhxorf38, Tmem158, Trir, Kifc1, Dnajc9, Rbm10, Cd36, Gclm, Vps51, Abtb1, Cycs, Ctbp1,
Pip4k2a, Pck2, Exoc3l4, Slc40a1, Dusp2, Eif5, Hemgn, Tmed9, Tspan3, Ucp2, Kcna2, Anp32e, Ube2l6, Nme2, Serf2, Hp1bp3, F5, P4hb, Abhd8, Tubb5, Slc4a1, Pmpca, Rps19, Selp, Sdcbp,
Tcp1, Pla1a, Atp1a3, Psma4, Cxxc5, Cltc, Arid2, Lig1, LOC366772, Smco4, Urod, Ifit1, Rraga, Eif2s1, Ints14, Selenof, Fem1b, Hk1, Furin, Dek, Nptxr, Rhoc, Rexo2, Rpsa, Ldhal1,
Rps15, H2ax, Ppp4r3a, Srgn, Hnrnpa1, Prdx2, Or1e35b, Vdac3, Pklr, Bzw2, Ip6k1, Cbln2, LOC120102456, Otud3, Stx1b, Rfc3, Capn15, Padi3, Cdr2, Npm1, Dnase1l3, Jchain, RGD1564906, Mthfd2, Vwf,
Rrp7a, Eif4a1, Tardbp, Ptpn11, Hprt1, Cpeb4, Ttyh3, Atp5mc1, Ankrd13c, Ppp1cb, Serpina3m, Rab11b, Pcbp1, Adprs, Ibsp, Mmp2, Cdkn2c, Nxt1, Katnbl1, Pdia3, Atp5mc3, Ppm1f, Hmga2, Fhl1, Ghdc,
Swi5, Ahcy, Prps1, Cd48, Stmn1, Cox7b, Arf5, Cavin2, Gp5, Alox15, Hmgb2, RGD1565157, Tgfbr1, Pgap6, Fgl2, Rsad2, Acbd3, Zfx, Pacc1, Rgr, Ppif, Gsta2, Rack1, Dnmt1, Kel,
Cul3, Selenop, Hmgb1, Pdlim1, Inhbe, Faap24, Hipk1, Ccna2, Mrps5, Csrp1, Khk, Tmed2, Rps10, Septin5, Rbpms2, Rbbp7, Hrg, Lgalsl, Gatad1, Mgat1, Ube2b, Asxl1, Slc3a2, Tfrc, Rpl10,
LOC685548, Eif5b-ps1, Shmt2, Lypla2, Tmem41a, Rai14, Rpia, Fcgrt, Lrba, Npy, Pfkl, Lgals3bp, Mylk2, Gtf3c1, Mki67, Sod1, Map4k3, Sparc, Ube2j2, Col1a1, Tagln2, Uba2, Tnc, Dpf1, Scarb1,
Sfpq, Cxcl12, Pom121, Lig4, Taldo1, Pgk1, Mmp14, Xpo7, Cd63, Emc10, Snrpel1, Cd320, Setd1a, Timm23, Zranb3, Dus1l, Gripap1, Lage3, Prg2
